Gene set: LJP006 HS578T 3H-nintedanib-10
Species: Homo sapiens
Database: Enrichr library LINCS L1000 Chem Pert
Set type: genes differentially expressed after treatment with a drug or compound
Resource: https://clue.io/

Up-regulated or higher (78):
ABCA8, ADD3, ADIRF, AMFR, AOC1, APOD, AQP1, AQP3, BHLHE41, CA2, CD99, CEBPD, CFD, CFI, CLEC2B, COL11A1, CPA3, CTSK, CYP51A1, DCN, DDIT4, DPYSL3, DTX4, EIF5A, FBLN1,
FHL1, GAS1, GATM, GPNMB, GPRC5B, GPX3, GSTM3, HMGCR, HNRNPH1, HNRNPL, HOXB7, HOXC6, HPGD, IFI6, ITM2C, LGALS3, LPL, MAOB, MATN2, PDCD4, PDE9A, PEG10, PIK3C2B, PTGIS, RHOBTB3,
RNASE1, S100A8, SC5D, SCARB2, SCD, SCGB1D2, SELENOP, SEPTIN10, SERPINE2, SFRP4, SLC30A1, SLC37A4, SOCS2, SORL1, SPARC, SPINK1, SPON1, SPP1, STOM, STON1, THBS2, TM9SF3, TMT1A, TPSAB1, TPSB2,
TSC22D3, TXNIP, VTCN1

Down-regulated or lower (48):
- ENO2 (enolase 2)
- CD24 (CD24 molecule)
- MAFF (MAF bZIP transcription factor F)
- CDK5R1 (cyclin dependent kinase 5 regulatory subunit 1)
- EGR3 (early growth response 3)
- CCN1 (cellular communication network factor 1)
- HMGA2 (high mobility group AT-hook 2)
- LDOC1 (LDOC1 regulator of NFKB signaling)
- CXCL8 (C-X-C motif chemokine ligand 8)
- PODXL (podocalyxin like)
- PLAUR (plasminogen activator, urokinase receptor)
- COTL1 (coactosin like F-actin binding protein 1)
- CCND1 (cyclin D1)
- GNAS (GNAS complex locus)
- SERPINE1 (serpin family E member 1)
- TRAPPC3 (trafficking protein particle complex subunit 3)
- BAG3 (BAG cochaperone 3)
- RFTN1 (raftlin, lipid raft linker 1)
- DUSP6 (dual specificity phosphatase 6)
- DKK1 (dickkopf Wnt signaling pathway inhibitor 1)
- CHGB (chromogranin B)
- IER3 (immediate early response 3)
- JUN (Jun proto-oncogene, AP-1 transcription factor subunit)
- RGS4 (regulator of G protein signaling 4)
- BEX1 (brain expressed X-linked 1)
- BHLHE40 (basic helix-loop-helix family member e40)
- BASP1 (brain abundant membrane attached signal protein 1)
- NRG1 (neuregulin 1)
- ETS2 (ETS proto-oncogene 2, transcription factor)
- TLR4 (toll like receptor 4)
- EDN1 (endothelin 1)
- CCN2 (cellular communication network factor 2)
- MAP2K3 (mitogen-activated protein kinase kinase 3)
- S100A12 (S100 calcium binding protein A12)
- TM4SF1 (transmembrane 4 L six family member 1)
- STC1 (stanniocalcin 1)
- SOX9 (SRY-box transcription factor 9)
- PHLDA1 (pleckstrin homology like domain family A member 1)
- SLC6A14 (solute carrier family 6 member 14)
- MYC (MYC proto-oncogene, bHLH transcription factor)
- CBFB (core-binding factor subunit beta)
- CXCL1 (C-X-C motif chemokine ligand 1)
- LOX (lysyl oxidase)
- FOSL1 (FOS like 1, AP-1 transcription factor subunit)
- SCG5 (secretogranin V)
- EPHA2 (EPH receptor A2)
- ATP1B1 (ATPase Na+/K+ transporting subunit beta 1)
- CCL2 (C-C motif chemokine ligand 2)
